# STAG2 KO human GSE28214 sample 2845

Organism: Homo sapiens
Source: Enrichr library Gene Perturbations from GEO
Set type: genes differentially expressed after knockdown, knockout, mutation or overexpression of the named gene
Resource: http://www.ncbi.nlm.nih.gov/geo/

Up-regulated or higher (390):
ANTXR1, NR4A2, PRKAA2, SESN3, ASRGL1, PHLDB2, ABCC2, TM4SF18, TACSTD2, GRAMD1C, DKKL1, CEMIP, GIPC2, EIF4E3, CYRIA, GBP3, ZFP90, TP53I3, SERPINB5, RO60, TSHZ1, PTGR1, RTKN2, TRIM2, PDCD4,
ZNF704, PODXL, SLPI, PTPRK, SLC9A7, UBALD2, AGA, MCCC1, RASGRP1, ADGRG6, MAL2, MOB3B, TRPS1, PHGDH, TENM3, PXDN, OPTN, SMAD7, FRMD4B, KDM5D, ZNF134, SLC7A11, ZNF808, RETREG1, RGS6,
S100A2, ZNF221, CHIC1, KRT23, PAH, ZNF280A, BMAL2, APOLD1, FAM111A, KIF18A, PHF21A, RNU1-28P, TNNC1, SLIT2, MB21D2, TLL1, TIMM17B, GLIS3, ARRDC4, MARCHF7, CDKN1A, SLC25A6, SLC44A3, UTY, DECR1,
SCML1, TEX9, SLC27A2, JUN, MEIS2, ZNF417, LCP1, ZNF14, LINC01551, TMT1A, ZNF611, CDK19, MPP7, STAT2, IL7, ACBD7, PRKCQ, GNG11, ZNF160, ZNF28, GRIN2B, TXLNGY, DDX3Y, HLA-DPB1, RPS4Y2,
H3C7, HOXB6, KDM5B, UCHL1, PSG4, BTBD10, LINC03040, ANXA10, MSX2, ZFY, HBP1, TMSB15A, DCAF10, APH1B, EPB41L4A, SUSD4, RP2, TMEM263, GAS2L3, HSPB3, AGO4, ERV3-1, SLC30A4, GLT8D2, SLC9A2,
ID2, TNS3, HES1, SLC1A4, ANGPT2, TINAGL1, IL10RB, PNRC1, AHNAK2, LOC401320, CDH1, TANK, GDF15, MIR2110, KDM7A, HERC6, SNORD116-15, TMEM45A, LOC400661, FADS1, DPY19L2, LYRM4, ZNF493, FOS, ILDR2,
EIF1AY, ZBED2, ZNF443, TCN1, PCDHA1, GRHL2, H2BC12, NIPSNAP1, THRB, NIPAL2, ANTXR2, MIR183, LOC100129033, HMOX1, SCAPER, TBC1D8B, TRIML2, SAMD9, NEBL, MLLT3, RPPH1, IL13RA1, CENPE, SKAP2, PLK2,
SKAP1, RBPMS, C2orf76, GGH, ZNF701, DGKE, AFAP1L2, RNFT1, LMO7, MIR31HG, TUSC3, ZNF675, CYP24A1, R3HDM2, CCDC92, ARHGEF6, SULT1C2, ODF2L, TOGARAM1, ASAP2, SMIM14, ZNF737, SH3BGRL, H2BW4P, CBLB,
DUSP6, TMEM229B, LIPH, TBCEL, PDLIM5, USP9Y, OR2A4, ZDHHC21, TRIM16L, PRKY, CPEB2, FRK, BMP4, CDKN1B, TTLL7, CCN3, SERINC1, FBXW4, FOXR2, MAP1B, ZNF137P, CCL26, GPR15, PCDHB9, GLIPR2,
STAT3, TMPRSS13, NBEA, GPRC5A, EGR1, BMAL1, PROS1, KANSL1L, TCP11L2, RFX3, DUSP22, SMARCA2, SLFN5, IFT88, PAIP2B, FN1, NQO1, GLRX, APOL1, SREBF2, KRT81, SOX4, LMBRD1, ZNF708, PRKACB,
IQGAP2, EPGN, TBX3, CCND2, PPFIBP1, LACC1, CHMP4C, ADAM23, SYNPO2, FANK1, FXYD3, UTS2, DAB2, DAPP1, ARFGAP3, MIRLET7A2, KRCC1, EXPH5, C12orf75, PLA2G7, ALPK1, ARID5B, UBE2E2, UTRN, TSPAN7,
ANKRA2, ITPR2, ALDH5A1, PLOD2, P2RX7, GALNT3, PDE5A, WIPI1, ST6GALNAC3, ARHGAP31, KLHL4, HOXB5, ZDBF2, ASNS, ZNF91, ZNF596, GLCCI1, BDNF, VPS13C, ZCCHC12, GOLGB1, G6PD, PALLD, SNORD116-20, EGF,
TPTE2, BMPR1B, ZNF136, ERMAP, LCN2, HEPH, ATF2, PPM1K, TTC13, SEMA3A, DNAI3, MAP2, PLAT, FIG4, ARAP2, GPR87, CCDC146, ZDHHC2, NFIB, TLCD4, ADM, SKIL, MBNL3, HSPB8, HCLS1,
ZNF217, NEO1, RNU1-3, FRRS1, ETV6, AASS, EMB, SYN2, SLC40A1, DMXL2, TMEM87B, EPHA4, TPTE2P6, PLSCR4, WASF3, TFPI, SAP30L, L3MBTL3, ITGB8, CPE, RNF122, PIK3R1, SYTL2, SSBP2, SC5D,
INPP4B, RPS4Y1, GPR160, IFNA10, ZNF83, RNF146, DAPK1, TP53INP1, PPP2R5C, CDK14, YPEL5, PCDHA8, MKX, PKD2, THBS1, DUSP10, NRP1, RGL3, MAP3K13, ZNF827, CSTA, COCH, TMEM63A, ITGA2, REP15,
NUDT16L2P, CCDC122, RNU4-2, ICA1, BAMBI, LAMB1, SMIM19, NXPE3, MR1, SMIM3, SLCO3A1, ARL15, TIRAP, AMDHD1, FRAS1

Down-regulated or lower (209):
ITGA1, PIP4K2A, IL12A, CAV2, H2AC13, GNB4, PRAG1, GRAP, BCAR3, TIMP2, RFTN1, MYCNOS, C8orf33, PRMT7, TBL3, ADGRF1, BCAT1, ALDOC, SRGAP1, DDIAS, EMP1, ZNF487, SLC5A6, LIAS, ABTB3,
DBN1, SERINC2, S100A3, FRMD5, ARRDC3, MIRLET7F1, TIAM1, IFFO2, MMP7, GABRG2, MAML2, COL12A1, STMN3, ZNF461, KRT15, FLJ32742, KRT222, CDA, TONSL, DPP4, H4C15, SLC6A20, NOLC1, EHF, EREG,
KLRC4-KLRK1, DPY19L2P4, HK2, H2BC14, RNF43, ZNF426, GRK5, H1-5, RRP9, RTEL1, CYP27C1, FKBP9P1, ARAF, ITGB4, EHBP1, LINC00518, ZNF114, ZNF367, NT5E, POP1, HSH2D, RNASEH1, MNS1, APBB2, GCAT,
SLC25A22, VN1R3, SLC22A2, MGLL, PABIR2, LINC02693, CSTF2, SNORD13P2, ELFN2, GRB14, DDX39A, CA2, CDCA7, CHST4, E2F2, RPL23AP32, SNAPC5, H2AC15, WNT16, AMOTL1, CPA4, S100A4, TBC1D8, BNIP3, ATG12,
L3MBTL2, POLR1G, LIF, PEG10, ZNF773, HSPBAP1, H2AC7, SLC38A5, LRAT, PCDHA13, TMEM205, MCM10, NRG1, GUCA1B, NR5A2, ZHX1-C8orf76, AXL, OR2T8, CASTOR1, SLC15A1, ENC1, LOC100130876, URB2, FAM111B, PPIE,
FLJ33544, UROD, MTARC1, SNORD116-2, ETS1, NMT2, PPM1E, GREB1L, JAG2, PDE4B, MS4A6E, MIR296, VHRT, SEC14L2, PLAU, NOL6, ARHGAP42, NR3C1, CALML4, H4C14, DPY19L2P2, SERPINB9, DTL, UCA1, ZNF30,
STEAP1, ELAVL2, MBD4, SNORD14E, EXOSC7, LAMA4, DIP2B, MCC, SNORD1B, MYO1E, SNORD116-6, GASK1B, ELOVL2-AS1, GPAM, ZNF492, PCDHA4, TFRC, ATAD3B, RFC5, SDC2, WDR4, NECTIN3, CDC45, NEIL2, STAG2,
PCDHA6, SRPX2, VPS35L, C2CD4A, VCAN, RGS2, GPNMB, STK39, CD68, TWIST2, PWWP3B, UTP20, SCG2, H4C8, OR1Q1, GYS2, TNIK, IDI2-AS1, PROCA1, GDI1, SLC27A4, SNORA56, MICAL2, PLAUR, ADD2,
ATP11C, SYBU, BCS1L, SEMA7A, RAD54L, TMEM229A, FAM230C, CDC25A, GJA10

Study: GSE28214
